# Chlortalidone

Organism: Homo sapiens
Source: Enrichr library LINCS L1000 Chem Pert Consensus Sigs
Set type: genes differentially expressed after treatment with a drug or compound
Resource: https://maayanlab.cloud/sigcom-lincs/#/Download

Up-regulated or higher (246):
DNAJA3, S100A9, DEGS1, ARF6, MAST4, TGFBR3, IFIT3, HOXB2, HSPA8, SRC, PZP, HOXB7, LAMP5, STK10, OAS2, BCHE, LDB2, DLC1, OPHN1, PDGFRB, NES, NID1, IFI16, LAPTM4B, RPS4Y1,
GAD1, CAPN2, FAM3C, TNFSF10, MAP2K6, PF4, NRN1, MIA, NUP85, QKI, CDCA4, FABP7, SLC16A1, CTSE, PUF60, SOX13, A2M, KIF18B, TRIM9, CDKN2A, DNM3, RTN1, OAS3, PLIN2, CA2,
NSF, RNASE1, LY6E, CCNF, KAT7, NAV3, HOXB6, REEP1, ADAP2, MFNG, IL13RA2, RBMX, ENO2, GPM6A, RSAD1, DSC1, KANK1, ADAMTS1, PIGC, ENG, LCE2B, RCN1, CYP2C9, PTP4A3, PRKDC,
ENPEP, DMD, NR2F2, TPSB2, KIF20B, DDX11, NREP, TBX2, IL32, S100A8, PIK3C2B, IFI27, FANCL, RBM34, SLC17A1, LRP4, SUV39H1, KLK11, RNF128, LAMA4, MCM3, RASL12, HPGD, FOXD1, SLC2A3,
TEX10, PLCB1, IVL, LGALS3BP, CYP3A4, SPP1, ASPA, HBD, AZU1, RRM2, AGT, MYRF, BAZ1A, NEO1, CREBBP, TFCP2, PRF1, SPRY1, XPO7, KLK10, PGGHG, SPINK5, PRUNE2, SPON1, GJA1,
KRT2, RNASE2, POLE2, CXCL14, PAK1, CDC25A, SPINK2, GJA4, PPBP, TGFBR2, LEF1, RAPGEF5, SNX10, ADGRL3, CDSN, HAL, C4BPA, ZIC1, IFI44, SCD5, TIAM1, CD36, HOPX, NELL2, HNRNPH1,
RBM6, FCER1A, LSM5, ZBTB20, F13A1, NRGN, SERPINA4, GRIA2, SSBP2, ADGRL2, CASP10, SERPINB4, TCN1, DST, PLEKHA5, TUBB2B, FRZB, AQP1, FBXW12, SLC4A1, PLP1, CAPRIN2, TBXA2R, CXCL2, HSPA12A,
LRIG1, SLF2, CHMP6, CYP1A1, CD40, GUCY1B1, AMACR, FABP5, STUB1, HNRNPA2B1, APOD, FEZ1, ECPAS, AQP3, CIT, RHOBTB3, SUB1, SERPINI1, CDH6, SNCA, WDR6, SOX17, SMYD3, CD93, ELANE,
TMEM45A, METTL9, COL4A5, FUS, HSPB8, STAB1, KRT1, FUT8, GRWD1, ACLY, CIAPIN1, SACS, HNRNPM, HOXA11, COPS7A, TGFBI, TMEM100, ERAP2, EDNRB, AHNAK2, PTPRZ1, DTL, SERPINB3, AADAC, LACTB2,
ESR1, PALMD, ATF5, TNIK, ZFP36L1, PRAME, UFC1, TPSAB1, SNTB1, TNC, NOTCH3, FCER1G, DSG1, CX3CR1, DCLK1, ARG1, GATM, SERPINA1, ITPRID2, TSPAN7, PLTP

Down-regulated or lower (246):
ABHD11, ACSL3, ACTA2, ACTG2, ADAMDEC1, AKR1B1, AKR7A2, AKT3, ALDH2, AMIGO2, ANKRD27, ANXA3, AOX1, AP3S1, AREG, ARG2, ASAH1, ASNS, ATF3, ATP6V0B, ATP6V1D, ATP9A, BAD, BEX4, BIK,
BTG2, CAPG, CAV2, CCDC28A, CCN2, CCN5, CCNG2, CD52, CD55, CD59, CD72, CDC20, CDH1, CDKN1A, CEACAM6, CEACAM7, CEBPG, CEMIP, CETN2, CHAC1, CHI3L1, CHIC2, CHPT1, CIB1, CILP,
CITED2, CKB, CLDN3, CLDN7, CLDN8, CLGN, CNN1, COMP, COQ8A, CRABP1, CREM, CRIP1, CRISP3, CRISPLD2, CXCL13, CXCL9, CYB5R3, DACT1, DAP, DHCR24, DHCR7, DKK1, DLD, DLK1, DNAJB9,
DSG2, DSP, DYRK3, EHF, EIF5A, ENPP1, EPB41L4B, EPHX1, FABP4, FAIM, FAM114A1, FBXO11, FST, FTH1, FXYD3, G0S2, G6PD, GADD45A, GALNT3, GCAT, GM2A, GNA11, GNG11, GOLGA5, GOLT1B,
GPX1, GPX4, GREM1, GULP1, HDGFL3, HSD11B2, ICA1, ID1, IDI1, IER5, IFRD1, IGFBP5, IKZF1, IL11, IL15, IL7R, INHBA, IRS2, ISG20, KCNK12, KRT18, KRT19, KRT7, KRT8, KRT81,
KYNU, LBH, LEFTY1, LIMCH1, LITAF, LRRC15, LY96, MAB21L1, MAP1LC3B, MB, MFAP5, MKNK2, MLF1, MMP12, MMP3, MPC1, MSMO1, MSRB2, MT1E, MT1G, MT1X, MXRA7, MYB, NEBL, NMU,
NPC2, NPDC1, NSDHL, NUAK1, NUPR1, OSER1, PALLD, PAQR3, PAX5, PCLO, PCP4, PDGFRL, PEG10, PHYH, POSTN, POU2AF1, PPP1R13B, PRKACB, PRKAR2B, PSAP, PSCA, PTER, PTGS2, PTP4A1, PYGB,
RARRES1, RBM47, RGS10, RGS13, RND3, RRAGD, S100P, SAT1, SC5D, SCD, SCNN1A, SCPEP1, SEMA3C, SERPINE2, SF3B5, SFRP4, SGCE, SGK1, SH3BP4, SH3TC1, SIK1, SLC26A3, SLC2A10, SLC31A2, SLC38A1,
SLC39A14, SLC7A11, SMCO4, SPINT1, SPINT2, SRD5A1, ST6GALNAC2, STC1, SULF1, SYNDIG1, TAX1BP3, TBC1D9, TFPI2, THBS4, TIMP3, TIPARP, TMEM187, TMEM243, TMEM50B, TMT1A, TNFAIP3, TNFRSF11B, TNNT1, TOB1, TOX,
TPD52L1, TSC22D3, TSEN34, TSPAN4, TSPO, TSPYL5, TST, TUFT1, UBE2S, UFM1, VEGFC, VTCN1, YME1L1, YPEL5, ZBED2, ZBTB10, ZBTB18, ZCCHC14, ZFPM2, ZNF331, ZNF586
